CRCGN009_HEPG2_24H:J14
Homo sapiens, Harmonizome dataset Carcinogenome Chemical Perturbation Carcinogenicity Signatures

DMSO perturbation at 24 h in HEPG2 (Carcinogenome)

Set type: small molecule perturbation
Association: gene-small molecule perturbation associations by differential expression of gene following small molecule perturbation
Measurement: gene expression by L1000 assay

Increased expression (20):
FZD7, INPP4B, UBQLN2, LPAR2, CIAO3, RPL39L, AMDHD2, LCN2, PPARG, SQOR, HOXA10, DYRK3, HEBP1, NUDT9, GOLT1B, MAPKAPK5, CEBPE, DCUN1D4, S100A8, MVD

Decreased expression (25):
HERPUD1 IARS2 CCNB2 HSD17B11 CCDC86 DNM1L CNDP2 OXA1L GDF15 CAB39 CDC25B SLC35F2 MAP4K4 ITFG1 RALA TLR4 NRIP1 COG2 GNAS DHRS7 HSPA8 HACD3 TSKU EGF LRPAP1
